Gene set: CPC016 HEPG2 6H-dau 5884 hydrochloride-10.0
Species: Homo sapiens
Database: Enrichr library LINCS L1000 Chem Pert
Set type: genes differentially expressed after treatment with a drug or compound
Resource: https://clue.io/

Up-regulated or higher (60):
NR0B2, NOX4, TM4SF1, PPFIBP2, NRXN3, NR0B1, PVALB, NR2E3, ALDH9A1, CSK, LILRA2, ACAA2, ITGB5, IL22RA1, DYNLL1, PRR5, IL17RC, EDEM1, RETSAT, PVR, STK38, XK, CTSE, PTGES, KNG1,
PPIA, IL13RA1, COCH, BRD3OS, PSMA7, ARHGAP19, ARAP2, OAZ2, CYP51A1, CCNB1, POU3F2, SNHG20, ZNF10, INE1, HBB, ALDOA, TAOK2, ELK4, CCNE2, CLEC1B, DSP, PRPF18, MPZL1, HTR5A, TMEM109,
ATRAID, PATJ, RELB, TBXA2R, ATP2A3, KLHL27, EAPP, NR4A2, UBR5, DICER1

Down-regulated or lower (33):
- ABCA5 (ATP binding cassette subfamily A member 5)
- ABCA6 (ATP binding cassette subfamily A member 6)
- AKR1C1 (aldo-keto reductase family 1 member C1)
- APBB2 (amyloid beta precursor protein binding family B member 2)
- ARHGAP25 (Rho GTPase activating protein 25)
- ATXN7L1 (ataxin 7 like 1)
- BCL7A (BAF chromatin remodeling complex subunit BCL7A)
- BMP8A (bone morphogenetic protein 8a)
- C6orf62 (chromosome 6 open reading frame 62)
- CAPN10 (calpain 10)
- CCL18 (C-C motif chemokine ligand 18)
- CLASP2 (cytoplasmic linker associated protein 2)
- CRB1 (crumbs cell polarity complex component 1)
- DHRS2 (dehydrogenase/reductase 2)
- DMP1 (dentin matrix acidic phosphoprotein 1)
- DNAJC12 (DnaJ heat shock protein family (Hsp40) member C12)
- DNAJC4 (DnaJ heat shock protein family (Hsp40) member C4)
- DOCK6 (dedicator of cytokinesis 6)
- ELP4 (elongator acetyltransferase complex subunit 4)
- FRS2 (fibroblast growth factor receptor substrate 2)
- GCM2 (GCM transcription factor 2)
- GRK5 (G protein-coupled receptor kinase 5)
- HADHA (hydroxyacyl-CoA dehydrogenase trifunctional multienzyme complex subunit alpha)
- HOOK2 (hook microtubule tethering protein 2)
- IGFBP1 (insulin like growth factor binding protein 1)
- IGHM (immunoglobulin heavy constant mu)
- KYAT3 (kynurenine aminotransferase 3)
- PRKACA (protein kinase cAMP-activated catalytic subunit alpha)
- RAB11FIP2 (RAB11 family interacting protein 2)
- RSU1 (Ras suppressor protein 1)
- SMC1A (structural maintenance of chromosomes 1A)
- SOX11 (SRY-box transcription factor 11)
- ZNF862 (zinc finger protein 862)
